Ink128 Extends Aging Premature GSE157325 1
Mus musculus, Enrichr library RNAseq Automatic GEO Signatures Mouse

Study: GSE157325
Set type: genes differentially expressed between conditions of a GEO RNA-seq study

Up-regulated or higher (250):
Acta2, Agt, Aimp1, Anapc13, Angptl4, Aprt, Arl2, Atp1a2, Atp5f1d, Atp5f1e, Atp5mj, Banf1, Bcl7c, Bex3, Bloc1s1, Blvrb, CAAA01147332.1, Cavin3, Ccdc106, Ccdc124, Ccdc85b, Chst8, Ckb, Clpp, Cnn1,
Cnpy2, Cntfr, Commd1, Copz2, Cox14, Cox4i1, Cox6b2, Cox6c, Cox7c, Crtap, Ctu2, Cuedc1, Cuedc2, Czib, D8Ertd738e, Ddah2, Dgcr6, Dpm3, Drap1, Ech1, Eef1b2, Eef1d, Eef1g, Efemp2, Eif3f,
Eif3g, Eif3k, Emp3, Erh, Erp29, Etfb, Fam162a, Fancc, Fau, Fbl, Fdx2, Fkbp2, Fmc1, Fxyd1, Gm10177, Gm10275, GM11027, Gm15500, Gm4332, Gm7536, GM9747, Gm9843, Gpx7, Grcc10, Gtf2h5,
H2az2, Hacd1, Hcfc1r1, Hint1, Hmgcs2, Il11ra1, Inafm1, Islr, Kcnip3, Kdelr3, Lbx2, Lmcd1, Loxl1, Lsm4, Mdk, Mfap2, Mmp2, Mri1, Mrpl13, Mrpl28, Mrpl52, Mrps16, Mrps21, Mrps24, Mrps33,
Myl6, Myl9, Naa10, Naca, Ndufa13, Ndufa2, Ndufa5, Ndufb10, Ndufb2, Ndufs5, Ndufv2, Nedd8, Nenf, Nhp2, Nme2, Nr2f2, Oaf, Oaz1, Parl, Pdcd5, Pdlim3, Pdlim7, Pfdn5, Pfdn6, Phpt1,
Pigyl, Pkdcc, Rbp4, Polr2f, Polr2i, Polr2j, Ppie, Psmb3, Psmb4, Psmb6, Ptms, Rack1, Raly, Rarres2, Rbbp7, Rbm3, Rcn3, Rex1bd, Rnaseh2c, Romo1, Rpl10-ps3, Rpl10a, Rpl11, Rpl12, Rpl13,
Rpl13a, Rpl14, Rpl15, Rpl17, Rpl18, Rpl19, Rpl21, Rpl22, Rpl23, Rpl23a, Rpl24, Rpl26, Rpl27, Rpl27-ps3, Rpl27a, Rpl28, Rpl31, Rpl31-ps8, Rpl32, Rpl34, Rpl35, Rpl35a, Rpl36, Rpl36a-ps2, Rpl36al, Rpl36a,
Rpl37, Rpl37a, Rpl38, Rpl6, Rpl7, Rpl7a, Rpl8, Rplp0, Rplp1, Rplp2, Rps10, Rps11, Rps12-ps3, Rps13, Rps14, Rps15, Rps15a, Rps16-ps2, Rps17, Rps18, Rps19, Rps2, Rps20, Rps21, Rps23-ps1,
Rps24, Rps27, Rps27a, Rps28, Rps29, Rps3, Rps3a1, Rps4x, Rps5, Rps6, Rps7, Rps8, Rps9, Rpsa, S100a10, Sec61b, Selenoh, Selenom, Selenow, Sh3bgr, Slc6a2, Smco4, Smim11, Snrpc, Snrpd2,
Snrpe, Sphk1, Stmn1, Sub1, Sult5a1, Svbp, Tbca, Tgfb1i1, Timm13, Tmed1, Tmem256, Tmem258, Tnnt2, Tpm2, Trp53i13, Tssc4, U2af1, Uba52rt, Uqcc2, Uqcrh, Uqcrq, Use1, Vstm4, Zfp428

Down-regulated or lower (250):
2900026A02Rik, 5830417I10Rik, Aass, Abat, Abca3, Abcb1a, Ablim1, Acbd5, Acss1, Adgrg7, Adnp, Ago2, Akap13, Alpl, Ank3, Ankhd1, Ankrd17, Ankrd28, Anxa11, Ap4e1, Apc, Arf3, Arhgap21, Arhgap32, Arhgap5,
Arhgef12, Arid4b, Ark2n, Asxl2, Atad2b, Atp1a1, Atp1b1, Atp7a, Atp8a1, Avl9, Baz1a, Bbx, Bcat1, Bhlhe40, Bod1l, Bptf, Brd10, Brpf3, Brwd3, C1galt1, C2cd3, C3, C4b, C7, Ca2,
Ccl21a, CCL21C, Ccnd1, Ccser2, Cd74, Cdc42bpb, Cdcp1, Cdh16, Cdk12, Ces1d, Cgnl1, Chpt1, Clcn3, Clcn5, Clmn, Cltrn, Cnot1, Coa5, Col14a1, Crebrf, Crim1, Ctnnd1, Cyp4b1, Dcbld2, Dnase1,
Dnmbp, Dock9, Dst, Dusp1, Dvl3, Eif4ebp2, Elf4, Enpp2, Entpd5, Ep300, Epb41l5, Epg5, Etnk1, Fam13b, Folh1, Fryl, Fuca2, Garre1, Gjb2, Gm13081, Gm15280, GM20425, Gm28036, Gm2a, Gm43802,
Gm7887, Gnptab, Golga4, Golgb1, Gpd1, Gprc5b, Gpx3, Heatr5b, Hectd1, Hivep1, Hs6st1, Idi1-ps1, Ighv1-81, Ighv6-3, Ighv8-12, Igkc, Igsf11, Igsf9b, Inmt, Itsn2, Jade1, Kalrn, Kcnj1, Kdm3b, Kdr,
Kidins220, Kif3b, Klf9, Klhdc7a, Klhl11, Krt19, Lgmn, Lgr4, Lmtk2, Lrat, Lrba, Lrp2, Ly6a, Lyve1, Mal, Man2a1, Man2b1, Map3k3, Mapkapk3, Met, Mga, Mgat5, Mia2, Mrs2, Mt2,
Muc16, Mycbp2, Myof, Ncoa7, Ndrg1, Ndst1, Nfatc1, Nherf1, Nipbl, Notch1, Nrcam, Ntn1, Oxgr1, Papln, Parp4, Parvb, Pcyt1a, Pdlim5, Pdpr, Pdzk1ip1, Pgam1-ps2, Pgap6, Phactr2, Phip, Phldb2,
Pik3c2a, Pik3cb, Pkn1, Plcb4, Plscr2, Plxna1, Plxna2, Ppm1l, Ppp1r12a, Prelp, Prrc2c, Ptges3-ps, Ptprf, Ralgapa2, Ranbp2, Rbl2, Rbm47, Reln, Retreg1, Rnf128, Rnf183, Rnf213, Rps6ka2, Rragd, Rreb1,
S100g, Sash1, Scd1, Scn5a, Sec16a, Secisbp2l, Sema3d, Senp5, Serpina3n, Sft2d2, Spp1, Sik2, Sipa1l1, Slc16a4, Slc1a1, Slc31a1, Slc34a1, Slc38a1, Slc39a10, Slc5a2, Slc67a1, Sntb2, Xdh, Sowahb, Spag9,
Spen, Spp2, Sprtn, Stat1, Syk, Tenm3, Tfcp2l1, Timp3, Tjp1, Tmem72, Tnks, Trpv5, Unc13b, Upk3b, Usp24, Usp32, Usp34, Usp53, Utrn, Vcl, Wdfy3, Wnk1, Zbed6, Zfp445, Zfp609
